Organism: Homo sapiens
Source: Harmonizome dataset Carcinogenome Chemical Perturbation Carcinogenicity Signatures
Set type: small molecule perturbation
Association: gene-small molecule perturbation associations by differential expression of gene following small molecule perturbation
Measurement: gene expression by L1000 assay

Increased expression (18):
CDCA4, CNRIP1, VGLL4, FGFR4, TIAM1, WIF1, TOMM34, TBPL1, IGFBP3, MYC, HMGA2, MAT2A, CASP7, TIPARP, SNCA, TLCD3A, CXCL2, IL1B

Decreased expression (28):
- C2CD5 (C2 calcium dependent domain containing 5)
- OXA1L (OXA1L mitochondrial inner membrane insertase)
- CDC25B (cell division cycle 25B)
- HMG20B (high mobility group 20B)
- CLPX (caseinolytic mitochondrial matrix peptidase chaperone subunit X)
- TUBA4A (tubulin alpha 4a)
- ACAA1 (acetyl-CoA acyltransferase 1)
- GRWD1 (glutamate rich WD repeat containing 1)
- CIAPIN1 (cytokine induced apoptosis inhibitor 1)
- HSPB1 (heat shock protein family B (small) member 1)
- FOS (Fos proto-oncogene, AP-1 transcription factor subunit)
- SGK1 (serum/glucocorticoid regulated kinase 1)
- PAF1 (PAF1 component of Paf1/RNA polymerase II complex)
- FBXO3 (F-box protein 3)
- PSMB5 (proteasome 20S subunit beta 5)
- SCN1B (sodium voltage-gated channel beta subunit 1)
- PRR15L (proline rich 15 like)
- COMMD9 (COMM domain containing 9)
- CORO1A (coronin 1A)
- NAXD (NAD(P)HX dehydratase)
- MAPKAPK3 (MAPK activated protein kinase 3)
- IPCEF1 (interaction protein for cytohesin exchange factors 1)
- METTL17 (methyltransferase like 17)
- NSF (N-ethylmaleimide sensitive factor, vesicle fusing ATPase)
- NEMF (nuclear export mediator factor)
- SNTA1 (syntrophin alpha 1)
- AACS (acetoacetyl-CoA synthetase)
- NAT10 (N-acetyltransferase 10)

Gene set: CRCGN015_MCF10A.TP53.M_24H:F19
caffeic-acid 98.44 um perturbation at 24 h in MCF10A.TP53.M (Carcinogenome)
